Gene set: 14d MP (part 1 of 2)
Species: Rattus norvegicus
Database: Enrichr library TG GATES 2020
Set type: genes differentially expressed in rat or human cells and tissues after a compound
Resource: https://toxico.nibiohn.go.jp/english/

Genes (3298):
2610008E11Rikl, 4930503L19RIK, A1cf, Aadac, Aadat, Aamdc, Aass, Aatf, Abat, Abca1, Abca5, Abca8, Abca8a, Abcb11, Abcb1a, Abcc2, Abcc3, Abcc4, Abcc6, Abcc8, Abcc9, Abcd1, Abce1, Abcf1, Abcg5,
Abcg8, Abhd1, Abhd13, Abhd14b, Abhd15, Abhd2, Abhd4, Abhd5, Abi3bp, Abitram, Abl2, Ablim1, Ablim3, Abracl, Abraxas2, Abtb1, Abtb3, Acaa2, Acaca, Acacb, Acadm, Acads, Acadsb, Acat1, Dap,
Acbd4, Acbd6, Acer3, Ackr5, Acly, Acmsd, Aco2, Acot1, Acot12, Acot2, Acot3, Acot4, Acot9, Acox2, Acox3, Acp3, Acp5, Acsl1, Acsm3, Acss2, Actg1, Actn1, Actn3, Actr2, Actr6,
Acvr1c, Acy3, Acyp1, Adam8, Adamts7, Adap2, Adck5, Adgra3, Adgrb1, Adgrf5, Adgrl1, Adgrv1, Adh7, Adhfe1, Adi1, Adipor2, Adora2b, Adpgk, Adra1b, Adra2b, Adrb2, Adsl, Adss1, Adtrp, Aebp2,
Aen, Afdn, Aff1, Aff4, Afg2a, Afg3l2, Afm, Afmid, Afp, Aftph, Agap1, Agfg1, Agl, Auh, Agmo, Ago2, Agpat2, Agpat3, Agtpbp1, Agtr1a, Agtrap, Agxt, Ahcy, Aida, Aig1,
Aimp1, Aimp2, Ajuba, Ak1, Ak2, Ak4, Ak6, Akap1, Akap13, Akap5, Akip1, Akr1a1, Akr1b1, Akr1b15, Akr1c1, Akr1c19, Akr1c3, Akr1c3l1, Akr7a3, Aktip, Alad, Alas2, Albfm1, Aldh18a1, Aldh1a1,
Aldh1b1, Aldh1l1, Aldh1l2, Aldh2, Aldh4a1, Aldh5a1, Aldh6a1, Aldh7a1, Aldoa, Alg12, Alg3, Alg8, Alg9, Alkbh1, Alkbh2, Alkbh3, Alkbh5, Alox15, Alpl, Amacr, Ambp, Amigo1, Amigo3, Amn1, Ampd2,
Ampd3, Amy1, Anapc1, Anapc2, Anapc4, Anapc5, Ang, Angptl3, Angptl6, Ankh, Ankrd24, Ankrd28, Ankrd44, Ankrd46, Anks4b, Ano7, Ano9, Anp32a, Anp32b, Antkmt, Antxr2, Anxa2, Anxa3, Anxa4, Anxa5,
Anxa7, Dao, Aoc1, Ap1s3, Ap2a2, Ap3d1, Ap3m1, Apbb1ip, Apcs, Apela, Apex1, Apip, Apln, Aplnr, Apmap, Apoa2, Apoa5, Apoc2, Apoc3, Apoc4, Apoh, Apol7a, Apol9a, Apom, Apon, App,
Appbp2, Appl1, Aprt, Aqp7, Aqp9, Araf, Arap1, Arap2, Arf4, Arf5, Arf6, Arfgap2, Por, Arfrp1, Arhgap18, Arhgap23, Arhgap24, Arhgap5, Arhgap9, Arhgdia, Arhgef15, Arhgef16, Arhgef19, Arhgef2, Arhgef26,
Arhgef28, Arhgef3, Arid5b, Arih1, Arl10, Arl13b, Arl14ep, Arl4a, Arl4d, Arl6, Arl6ip1, Armc10, Armcx3, Arnt, Arpc1b, Arpc3, Arpc5l, Arpin, Arpp19, Arrdc3, Arsb, Arsl, As3mt, Asah1, Asf1a,
Asgr1, Asgr2, Ash2l, Asl, Asns, Aspa, Aspdh, Aspg, Asrgl1, Asxl2, Atad3a, Tat, Atf2, Atf3, Atf4, Atg101, Atg13, Atg4d, Atg9a, Atl2, Atoh8, Atosa, Atp13a1, Atp2a2, Atp2b2,
Atp5if1, Atp6ap1, Atp6v0a1, Atp6v0b, Atp6v1b2, Atp6v1c1, Atp6v1d, Atp6v1e1, Atp6v1f, Atrn, Atxn10, Atxn1l, Atxn7l1, Atxn7l3b, Avpr1a, Azgp1, Azin2, B3galnt1, B3gat3, B3gnt2, B4galt3, B4galt5, B4galt6, Baat, Babam1,
Babam2, Bace1, Bag3, Banf1, Basp1, Bbox1, Bbs5, Bcap29, Bcar1, Bckdha, Bckdhb, Bcl10, Bcl11b, Bcl2l11, Bcl2l14, Bcl6b, Bcl9l, Bclaf3, Bcor, Bcs1l, Bdh1, Bdh2, Bex2, Bex3, Bex4,
Bfar, Bhlhe40, Bhlhe41, Birc2, Bkgd, Blnk, Bloc1s2, Bltp1, Bltp3a, Bmf, Bmp2k, Bmp4, Bmp6, Bmp8a, Bnip1, Bnip3, Bok, Bola2, Bola3, Bop1, Bphl, Brd4, Brf2, Bri3bp, Brix1,
Brk1, Brwd3, Bsg, Bspry, Bst2, Btbd10, Btbd3, Btg2, Btg3, Btrc, Bud23, Bysl, Bzw2, C10h16orf90, C10h17orf58, C10h5orf15, C13h1orf115, C18h18orf54, C1galt1, C1galt1c1, C1h11orf24, C1h19orf12, C1h19orf48, C1h6orf120, C1h9orf40,
C1qa, C1qb, C1qbp, C1qc, C20h6orf136, C2cd2, C2cd2l, C2cd5, C2h4orf33, C2h4orf46, C2h5orf22, C3h9orf78, C4bpa, C4bpb, C5h1orf210, C5h1orf50, C5l1, C7h19orf25, C7h8orf33, C8a, C8b, C8g, C9orf72, Ca2, Ca3,
Ca5a, Ca5b, Ca8, Cab39, Cab39l, Cabyr, Cacna1f, Cacul1, Cadm1, Cadps2, Calhm6, Calr3, Camkmt, Camsap2, Cant1, Cap1, Capn2, Capn5, Caprin1, Card10, Card19, Carf, Carhsp1, Carm1, Carmil1,
Cars2, Cask, Casp12, Casp4, Casp6, Castor2, Cavin2, Cavin3, Cblc, CBM2, Cc2d1b, Ccar1, Ccdc107, Ccdc120, Ccdc124, Ccdc167, Ccdc28b, Ccdc3, Ccdc43, Ccdc51, Ccdc66, Ccdc68, Ccdc80, Ccdc86, Ccdc92,
Ccdc93, Ccl19, Ccl21, Ccl26, Ccl3, Ccl4, Ccm2, Ccn2, Ccnc, Ccnd1, Ccnf, Ccng1, Ccng2, Ccni, Ccnl2, Ccno, Ccnt2, Ccr1, Cct2, Cct3, Cct4, Cct5, Cct6a, Cct7, Cct8,
Cd163, Cd24, Cd276, Cd300c2, Cd302, Cd3d, Cd3e, Cd3g, Cd44, Cd46, Cd47, Cd53, Cd59b, Cd63, Cd74, Cd83, Cd9, Cd99, Cdc23, Cdc25b, Cdc42ep3, Cdc42ep5, Cdc42se1, Cdc50b, Cdc73,
Cdca7, Cdh13, Cdhr5, Cdip1, Cdipt, Cdk12, Cdk17, Cdk2, Cdkal1, Cdkl2, Cdkn1a, Cdkn2c, Cdo1, Cdr2, Cds1, Cdv3, Cdyl, Cdyl2, Ceacam1, Cebpd, Cebpg, Cebpz, Celf5, Cenpv, Cep120,
Cep170b, Cep20, Cep41, Cep57l1, Cep70, Cept1, Cers5, Ces1d, Ces1e, Cfap20, Cfap298, Cfdp1, Cfh, Cfhr1, Cfhr4, Cfl2, CFM1, CGCT, Cgn, Cgref1, Chac1, Chac2, Chchd3, Chchd5, Chchd6,
Chd4, Chd9, Chdh, Chek2, Chic1, Chka, Chkb, Chmp6, Chordc1, Chpf, Chpt1, Chsy1, Ciao2b, Cibar1, Cidea, Cideb, Cinp, Cipc, Cisd2, Cisd3, Cish, Cited2, Ciz1, Clasp1, Clcn3,
Clcn5, Clcn7, Cldn10, Cldn14, Cldn25, Cldn7, Clec2d2l2, Clec4a2, Clec4a3, Clec7a, Clic1, Clmb, Cln3, Cln6, Clns1a, Clock, Clpp, Clpx, Clu, Clybl, Cmas, Cmpk2, Cmss1, Cmtm6, Cmtm7,
Cmya5, Cnn3, Cnot12, Cnot4, Cnot6l, Cnpl, Cnst, Coa3, Coa5, Coasy, Cobll1, Cog6, Coil, Col14a1, Col8a1, Commd2, Commd6, Comtd1, Copa, Copg1, Cops7a, Cops7b, Coq10a, Coq4, Coq8a,
Coq8b, Corin, Coro1a, Cox14, Cox15, Cox16, Cox17, Cox18, COX20B, Cox6a2, Cox7a2l, Coxfa4l3, Cpb2, Cpne2, Cpped1, Cpq, Cpsf3, Cpsf6, Cpt1a, Cpt1b, Cptp, Cr1l, Crat, Creb5, Crebzf,
Creld1, Creld2, Crem, Crip2, Crlf3, Crls1, Cry2, Cryab, Crybg2, Cryl1, Csad, Csnk1e, Csnk2a2, Csrp1, Csrp2, Cst3, Cstb, Cstf2, Cstf3, Cstpp1, Ctc1, Ctdsp1, Ctdsp2, Ctnna1, Ctnna3,
Ctnnal1, Ctps1, Ctps2, Ctsb-ps, Ctsc, Ctsh, Ctsl, Ctsz, Cttn, Cttnbp2nl, Ctu2, Cutal, Cxadr, Cxcl10, Cxcl11, Cxcl12, Cxcl13, Cxcl14, Cxcl16, Cxcr4, Cxhxorf38, Cxxc5, Cyb561, Cyb561a3, Cyb561d1,
Cyb5b, Cyb5r3, Cyba, Cyc1, Cyfip2, Cyp1a1, Cyp1a2, Cyp20a1, Cyp2a1, Cyp2a2, Cyp2c13, Cyp2d2, Cyp2d3, Cyp2d4, Cyp2f4, Cyp2j10, Cyp2j3, Cyp2t1, Cyp2u1, Cyp39a1, Cyp3a18, Cyp3a2, Cyp3a9, Cyp4a1, Cyp4a3,
Cyp4a8, Cyp4b1, Cyp4f1, Cyp4f4, Cyp4f6, Cyp4v3, Cyp8b1, Cyria, Cyrib, Cystm1, Daam1, Dab1, Dab2ip, Dact1, Dact2, Dap3, Dapk1, Dars1, Dbndd2, Dbp, Dcaf11, Dcaf8, Dcakd, Dcbld2, Dcdc2a,
Dcn, Dcp1b, Dctn1, Dctn4, Dctpp1, Dcun1d4, Dcxr, Ddb1, Ddc, Ddhd1, Ddi2, Ddit3, Ddit4, Ddx1, Ddx10, Ddx18, Ddx19b, Ddx21, Ddx27, Ddx28, Ddx31, Ddx39a, Ddx39b, Ddx54, Decr2,
Def8, Cdk4, DENN2B, Dennd2d, Depdc7, Deptor, Desi1, Det1, Dgkd, Dguok, Dhcr7, Dhdds, Dhfr, Dhodh, Dhps, Dhrs1, Dhrs13, Dhrs3, Dhrs7b, Dhtkd1, Dhx16, Dhx30, Dhx37, Diablo, Dimt1,
Dio1, Dipk2a, Disp1, Dkc1, Dlc1, Dlg3, Dlg5, Dlgap1, Dlgap4, Dmac2l, Dmgdh, Dnaaf5, Dnaaf9, Dnaja1, Dnajb2, Dnajb5, Dnajc13, Dnajc15, Dnajc2, Dnajc22, Dnajc3, Dnase2b, Dnm1l, Dnpep, Dnph1,
Dock7, Dohh, Donson, Dpcd, Dph3, Dph5, Dph6, Dpp7, Dpp8, Dpt, Dpy30, Dpyd, Dpys, Dram1, Dram2, Drc3, Drgx, Drosha, Dsg2, Dspp, Dstl1, Dtd1, Dtwd1, Dtx3l, Dtx4,
Dus1l, Dus2, Dus4l, Dusp1, Dusp2, Dusp22, Dusp4, Dusp6, Dync2h1, Dync2i1, Dync2i2, Dync2li1, Dynll2, DYNLT1A, Dynlt2b, Dyrk2, Dzip3, E2f5, Eaf1, Ebna1bp2, Echdc2, Echdc3, Eci1, Eci3, Edem1,
Edn1, Ednrb, Eea1, Eef1a1-ps1, Eef1akmt1, Eef1akmt2, Eef1b2, Eef1d, Eef1e1, Eef1g, Eef2, Eepd1, Efcab7, Efhc2, Efhd1, Efna1, Efna5, Egln2, Egln3, Egr1, Egr2, Ehbp1, Ehd4, Lbp, Ehhadh, Ei24,
Eif1-ps3, Eif1a, Eif1ad, Eif1ax, Eif1b, Eif2a, Eif2ak1, Eif2ak2, Eif2ak3, Eif2b2, Eif2b3, Eif2d, Eif2s1, Eif2s2, Eif2s3, Eif3a, Eif3b, Eif3c, Eif3d, Eif3f, Eif3g, Eif3i, EIF3J1, Eif3k, Eif3l,
Eif3m, Eif4a3, Eif4b, Eif4e3, Eif4ebp1, Eif4ebp3, Eif5a, Eif6, Elapor1, Elf1, Elovl1, Elovl2, Elovl5, Elp1, Elp5, Emc10, Emcn, Emg1, Enc1, Eng, Enoph1, Enpp1, Enpp2, Enpp3, Enpp4,
Enpp5, Entpd2, Entpd5, Eny2, Eogt, Epas1, Epb41l4a, Epcam, Epha2, Ephb6, Ephx1, Epm2aip1, Epn2, Eppk1, Eprs1, Eps15, Eps8l2, Ercc8, Erh, Ermard, Ermp1, Ero1a, Ero1b, Erp44, Esf1,
Esm1, Esr1, Etaa1, Etf1, Etfb, Etfdh, Etfrf1, Ethe1, Etnk2, Ets2, Evc, Exd2, Exo5, Exoc3l2, Exoc6b, Exosc1, Exph5, Extl1, Ezh1, Ezr, F12, F5, F9, Faap20, Fabp1,
Fabp12, Fabp2, Fabp4, Fabp5, Fabp7, Fads1, Fads2, Fah, Fahd1, Fahd2a, Fam110a, Fam117b, Fam120b, Fam13a, Fam174c, Fam220a, Fam3a, Fam3c, Fam43a, Fam76a, Fam89a, Fam89b, Fam8a1, Far1, Farp1,
Farp2, Farsb, Fasn, Fastk, Fastkd2, Fat1, Fbh1, Fbln5, Fbp1, Fbxl17l1, Fbxl4, Fbxl5, Fbxl8, Fbxo27, Fbxo30, Fbxo33, Fbxo46, Fbxo6, Fbxo8, Fbxo9, Fbxw17, Fbxw8, Fcgr3a, Fchsd2, Fech,
Fetub, Fga, Fgb, Fgf21, Fgfr2, Fgfr4, Fggy, Fgl1, Fgl2, Fhip1b, Filip1l, Fitm2, Fkbp11, Fkbp1a, Fkbp2, Fkbp4, Fkbp5, Fkbp8, Flcn, Flii, Flot1, Flvcr2, Flywch2, Fmnl2, Fn3k,
Fndc4, Fnip1, Fnta, Focad, Folr2, Foxa1, Foxa2, Foxa3, Foxh1, Foxk2, Foxn3, Foxo3, Foxp2, Fpgs, Frat2, Frmd8, Fstl3, Ftcd, Ftsj3, Fubp3, Fuca2, Fundc2, Furin, Fut1, FVIS1,
Fxr1, Fxyd1, Fxyd3, Fxyd5, Fxyd6, Fzd1, Fzd4, Fzd5, G0s2, G6pc3, Gaa, Gab1, Gadd45a, Gadd45b, Gadl1, Galc, Galk2, Galnt1, Galnt11, Gamt, Gar1, Gars1, Gart, Gas2, Gas5,
Gask1b, Gata4, Gatc, Gbf1, Gbp7, Gca, Gcdh, Gchfr, Gck, Gckr, Gcnt2, Gcnt3, Gdf11, Gdf15, Gemin8, Get1, Get3, Get4, Gfra3, Gga2, Ggct, Ggh, Ggt1, Ghitm, Ghrl,
Gin1, Gipc2, Gipc3, Gjb1, Gjd3, Gkap1, Glb1, Glcci1, Glrx, Glrx2, Glrx3, Gls2, Gls, Glyat, Glyctk, GM11808, GM13377, GM15772, GM20498, Gm2a, GM50478, GM9833, Gmcl1, Gmfb, Gmnn, Gmppb,
Gnai2, Gnai3, Gnb1, Gne, Gnl1, Gnl2, Gnl3, Gnmt, Gnpda1, Gnptg, Golim4, Golm1, Golt1b, Gorab, Gosr2, Gpam, Gpat4, Gpatch11, Gpatch4, Gpc4, Gphn, Gpkow, Gpld1, Gpnmb, Gpr108,
Gpr137b, Gpr146, Gpr155, Gprc5c, Gps1, Gpsm2, Gpt, Gpx2, Gpx3, Gramd2b, Gramd4, Grb10, Grb7, Greb1l, Grem2, Grhpr, Grm8, Grn, Gsap, Gsdmd, Gss, Gstcd, Gsta3, Gstm2, Gstm3,
Gstm7, Gstp1, Gstp3, Gstz1, Gtf2e2, Gtf2f1, Gtf2f2, Gtf2h1, Gtf2h3, Gtf2i, Gtf3a, Gtf3c3, Gtpbp2, Gtpbp3, Gtpbp4, Gtse1, Gucy1b2, Gucy2c, Guk1, Gulo, Gyg1, H1f0, H1f6, H2al2l, H6pd,
Haao, Hacd2, Hacl1, Hadhb, Hagh, Hamp, Hao1, Hao2, Harbi1, Hars2, Hbb-b1, Hbs1l, Hcfc2, Hdac3, Hdac6, Hdc, Hdgfl3, Hdhd2, Hdhd3, Hdip1, Heatr1, Hebp1, Hebp2, Heca, Helz2,
Herc6, Herpud1, Hes1, Hes6, Hexb, Hexim1, Hgd, Hgfac, Hgh1, Hgs, Hhex, Hibadh, Hid1, Higd1a, Hikeshi, Hivep1, Hivep2, Hjv, Hmgcr, Hmgn3, Hmox1, Hnf4a, Hnrnpa1, Hnrnpa3, Hnrnpd,
Hnrnpf, Hnrnpll, Hnrnpu, Hoga1, Hook1, Hook2, Hook3, Hopx, Hpcal1, Hpn, Hps1, Hscb, Hsd11b1, Hsd11b2, Hsd17b10, Hsd17b12, Hsd17b2, Hsd17b6, Hsd3b7, Hsdl1, Hsdl2, Hsf1, Hsp90ab1, Hspb1, Hspb6,
Hspb8, Hspbap1, Hspbp1, Hspd1, Hsph1, Htatip2, Htra1, Htra2, Hyal3, Hycc2, Hyi, Hykk, Hyls1, Hyou1, Iars1, Ibtk, Ica1, Icam5, Icoslg, Id1, Id4, Idh2, Ier2, Ier5, Ifgga2l1,
Ifi27l2a, Ifi30, Ifi35, Ifi44l, Ifitm1, Ifitm2, Ifngr2, Ifrd1, Ifrd2, Ift122, Ift172, Ift25, Ift52, Ift74, Ift80, Ift81, Ift88, IGF1SL2, Igf2bp3, Igf2r, Igfals, Igfbp1, Igfbp2, Igfbp3, Igfbp4,
Igsf11, Igsf5, Igsf6, Igtp, Ikzf5, Il10rb, Il11ra1, Il1r1, Il1rap, Il2rg, Il33, Il36b, Il4r, Il5ra, Il6r, Il7r, Ildr2, Impa2, Impact, Impdh2, Inhba, Inhbb, Inhbc, Inip, Inmt,
Ino80b, Ino80c, Inpp1, Insig2, Ints14, Ints6, Ip6k2, Ipo11, Ipo13, Ipo4, Ipo5, Ipo7, Iqgap1, Iqgap2, Irak1bp1, Irak2, Irf2bp2, Irgm2, Irs1, Irs2, Irs3, Irx1, Isoc1, Isoc2a, Isyna1,
Itga5, Itga6, Itgav, Itgb1, Itgb1bp1, Itgb3bp, Itih1, Itih2, Itih4, Itsn2, Ivd, Iyd, Jak2, Jak3, Jcad, Jmjd6, Josd1, Josd2, Jpt1, Jun, Junb, Jup, Kalrn, Kank1, Kank2,
Kars1, Kat14, Kat2a, Kat2b, Katna1, Kazn, Kcmf1, Kcnj8, Kcnk5, Kctd15, Kctd2, Kctd3, Kdelr3, Kdm6b, Khk, Khnyn, Kiaa0040, Kiaa0232, Kif11, Kif16b, Kif1a, Kif21a, Kif3a, Kif3b, Kifap3,
Kifc2, Kifc3, KIS2, Klc4, Klf11, Klf3, Klf4, Klf5, Klf6, Klhdc7a, Klhdc8a, Klhl13, Klhl2, Klhl25, Klhl7, Klhl9, Klkb1, Klrg1, Kmo, Kmt5a, Kng2, Kpna1, Kpna3, Kpnb1, Krcc1,
Krr1, Krt18, Krt19, Krt20, Krt4, Krt87, Kti12, Ktn1, Kyat1, Kyat3, Kynu, L3hypdh, Lama3, Lama5, Lamb3, Lamc1, Lamc2, Lamtor3, Lancl1, Laptm5, Large1, Larp1b, Lasp1, Lat, Lbhd2,
Lcat, Lck, Lclat1, Lcn2, Lcp1, Ldb1, Ldhb, Ldhd, Ldlr, Ldlrap1, Lect2, Lgals1, Lgals2, Lgals3, Lgals3bp, Lgalsl, Lgmn, Lgr4, Lgsn, Lhfpl2, Lima1, Limk2, Lims1, Lims2, Lin7a,
Lipc, Lipt2, Llgl2, LOC100909491, LOC100909675, LOC100909739, LOC100909912, LOC100910424, LOC100911030, LOC100911038, LOC100911253, LOC100911506, LOC100911534, LOC100911553, LOC100911719, LOC100911806, LOC100911946, LOC100912002, LOC100912041, LOC100912151, LOC100912449, LOC100912602, LOC100912991, LOC100913005, LOC102546572,
LOC102547700, LOC102548586, LOC102549726, LOC102550246, LOC102550606, LOC102551211, LOC102552343, LOC102552369, LOC102554026, LOC102554796, LOC102555400, LOC102556004, LOC103690347, LOC120102855, LOC134484068, LOC290071, LOC500013, LOC501038, Lonp2, Lox, Loxl1, Lpar6, Lpin1, Lpl, Lpxn,
Lrch1, Lrif1, Lrig1, Lrp1, Lrp2, Lrp3, Lrp5, Lrpap1, Lrpprc, Lrrc51, Lrrc59, Lrrc8d, Lrrfip1, Lrtm2, Lsm10, Lsr, Ltbp4, Ltc4s, Ltn1, Ltv1, Lurap1l, Ly86, Ly96, Lyar, Lynx1
